# PF-06260933_SW 900

Organism: Homo sapiens
Source: Harmonizome dataset Tahoe Therapeutics Tahoe 100M Perturbation Atlas
Set type: drug perturbation
Association: gene-drug perturbation associations by differential expression of gene following drug perturbation
Measurement: gene expression by RNA-seq

PF-06260933 perturbation in SW 900 cell line (Tahoe Therapeutics)

Increased expression (100):
- VEGFA (vascular endothelial growth factor A)
- KCNMA1 (potassium calcium-activated channel subfamily M alpha 1)
- AKAP12 (A-kinase anchoring protein 12)
- HSP90AA1 (heat shock protein 90 alpha family class A member 1)
- HIVEP2 (HIVEP zinc finger 2)
- FAT1 (FAT atypical cadherin 1)
- ZSWIM6 (zinc finger SWIM-type containing 6)
- TRIO (trio Rho guanine nucleotide exchange factor)
- GBE1 (1,4-alpha-glucan branching enzyme 1)
- STC2 (stanniocalcin 2)
- GRB10 (growth factor receptor bound protein 10)
- ASPH (aspartate beta-hydroxylase)
- DCBLD2 (discoidin, CUB and LCCL domain containing 2)
- LOXL2 (lysyl oxidase like 2)
- HMGA2 (high mobility group AT-hook 2)
- EGFR (epidermal growth factor receptor)
- HSPA8 (heat shock protein family A (Hsp70) member 8)
- MAP1B (microtubule associated protein 1B)
- FN1 (fibronectin 1)
- ENO1 (enolase 1)
- PLEC (plectin)
- INTS6 (integrator complex subunit 6)
- SRRM2 (serine/arginine repetitive matrix 2)
- HSP90AB1 (heat shock protein 90 alpha family class B member 1)
- FOSB (FosB proto-oncogene, AP-1 transcription factor subunit)
- BNIP3L (BCL2 interacting protein 3 like)
- SFTPA2 (surfactant protein A2)
- PPP1R15A (protein phosphatase 1 regulatory subunit 15A)
- AHNAK2 (AHNAK nucleoprotein 2)
- PLOD2 (procollagen-lysine,2-oxoglutarate 5-dioxygenase 2)
- ANKRD11 (ankyrin repeat domain 11)
- APBB2 (amyloid beta precursor protein binding family B member 2)
- AEBP2 (AE binding protein 2)
- MGAT5 (alpha-1,6-mannosylglycoprotein 6-beta-N-acetylglucosaminyltransferase)
- PTK2 (protein tyrosine kinase 2)
- ENO2 (enolase 2)
- LDHA (lactate dehydrogenase A)
- SLC35F3 (solute carrier family 35 member F3)
- CAPN2 (calpain 2)
- SLC2A3 (solute carrier family 2 member 3)
- MACF1 (microtubule actin crosslinking factor 1)
- MLPH (melanophilin)
- ACTG1 (actin gamma 1)
- ZMIZ1 (zinc finger MIZ-type containing 1)
- TPM3 (tropomyosin 3)
- NDRG1 (N-myc downstream regulated 1)
- CADM1 (cell adhesion molecule 1)
- ABL2 (ABL proto-oncogene 2, non-receptor tyrosine kinase)
- SEPTIN9 (septin 9)
- ERC1 (ELKS/RAB6-interacting/CAST family member 1)
- ZFP36L1 (ZFP36 like 1 zinc finger CCCH-type)
- PITPNC1 (phosphatidylinositol transfer protein cytoplasmic 1)
- CCND1 (cyclin D1)
- UBC (ubiquitin C)
- PSD3 (pleckstrin and Sec7 domain containing 3)
- PRKCA (protein kinase C alpha)
- FLNB (filamin B)
- APLP2 (amyloid beta precursor like protein 2)
- SOX9 (SRY-box transcription factor 9)
- SEMA4A (semaphorin 4A)
- MTSS1 (MTSS I-BAR domain containing 1)
- FOSL1 (FOS like 1, AP-1 transcription factor subunit)
- ATXN1 (ataxin 1)
- RFX2 (regulatory factor X2)
- TBC1D22A (TBC1 domain family member 22A)
- AGPAT4 (1-acylglycerol-3-phosphate O-acyltransferase 4)
- MYH9 (myosin heavy chain 9)
- ATP2B4 (ATPase plasma membrane Ca2+ transporting 4)
- AREG (amphiregulin)
- NFATC2 (nuclear factor of activated T cells 2)
- POU2F2 (POU class 2 homeobox 2)
- CRIM1 (cysteine rich transmembrane BMP regulator 1)
- EEF1A1 (eukaryotic translation elongation factor 1 alpha 1)
- ATN1 (atrophin 1)
- SAMD4A (sterile alpha motif domain containing 4A)
- ABR (ABR activator of RhoGEF and GTPase)
- NR3C1 (nuclear receptor subfamily 3 group C member 1)
- RASAL2 (RAS protein activator like 2)
- GPATCH2L (G-patch domain containing 2 like)
- JARID2 (jumonji and AT-rich interaction domain containing 2)
- FLNA (filamin A)
- SLC4A7 (solute carrier family 4 member 7)
- RAB7A (RAB7A, member RAS oncogene family)
- ANO6 (anoctamin 6)
- POTEF (POTE ankyrin domain family member F)
- IFI6 (interferon alpha inducible protein 6)
- NALF1 (NALCN channel auxiliary factor 1)
- SMAD3 (SMAD family member 3)
- TFRC (transferrin receptor)
- CCDC138 (coiled-coil domain containing 138)
- NHS (NHS actin remodeling regulator)
- SPTBN1 (spectrin beta, non-erythrocytic 1)
- CST3 (cystatin C)
- EEF2 (eukaryotic translation elongation factor 2)
- HIPK2 (homeodomain interacting protein kinase 2)
- BRD2 (bromodomain containing 2)
- LHFPL2 (LHFPL tetraspan subfamily member 2)
- DUSP6 (dual specificity phosphatase 6)
- CALM2 (calmodulin 2)
- IGF2 (insulin like growth factor 2)

Decreased expression (100):
GAPDH PTGS2 NAMPT CYP1B1 TXNIP HIF1A PTMA HSP90B1 MT2A HSPA5 CANX ITGA1 ARID4B TMSB10 S100A6 AHR RPL35A RPS24 PLEKHA5 RPS6 RBPJ GPCPD1 RPLP1 CD109 KLHL5
LCORL TPT1 RPS25 FTL SMOX RPS20 MAP3K2 B2M UGCG OGA RPL34 RBM39 RPL11 RPL26 ETNK1 IFI27 RPS19 DENND5B RPS16 NUCKS1 RICTOR RPS21 TENT2 NPEPPS CENPF
NEK7 ACBD3 MCTP2 TMEM165 NCOA7 ARL6IP1 FOXP1 POLR2A GNAS RPL37 EIF1 ABCA1 SOD2 EPS8 ETV1 CDC27 RPS27 B4GALT5 RNF145 ZFR RPS23 HNRNPU AP3B1 IFI16 SYT1
RPS29 IER3 SOS1 HNRNPH1 NAP1L1 TM9SF3 RAB1A NIPBL MIS18BP1 FAF2 RPL12 YWHAZ OSMR RPS28 AKAP10 CPEB4 PNISR PTBP3 TMEM156 RPL32 RPL19 KHDRBS1 RAB2A TOP2A FNBP1
